Organism: Homo sapiens
Source: Harmonizome dataset Carcinogenome Chemical Perturbation Carcinogenicity Signatures
Set type: small molecule perturbation
Association: gene-small molecule perturbation associations by differential expression of gene following small molecule perturbation
Measurement: gene expression by L1000 assay

Increased expression (79):
E2F2, MAP7, INPP4B, HLA-DMA, EPHA3, CXCL2, BACE2, EAPP, CHMP6, STK10, JADE2, LCN2, CXCR4, PPARG, SNAP25, GATA3, NUDT9, EVL, EPN2, HLA-DRA, CCNF, CNGA3, SRC, VGLL4, HMOX1,
STXBP2, GPR85, IKZF1, TNN, VHL, CD5L, POU3F4, CNTN5, ZBTB33, PCDHB11, CINP, EGF, SERPIND1, RBMXL2, PAPOLB, SPICE1, TIAM1, FPGT-TNNI3K, ETV3, RAD21L1, CNTN6, SPATA31C1, TRPC5, PKD2L2, HCRTR1,
SPO11, OTUD7B, CHEK2, CFAP68, RNF32, MAGEB3, BICDL1, TIGD6, CFAP43, RASSF8, GLRA3, ADGB, PPP1R3A, UPK3A, SNTG2, MROH9, PRDM9, PPIAL4H, CDK5R2, SOCS2, TAS2R9, OR2B2, UGT2A1, RNLS, WNT8B,
ACOXL, PDE6C, ELAC1, CHN1

Decreased expression (18):
SLC7A5, LDHD, IARS2, ZNF586, ST6GALNAC2, PCNA, CD320, CDKN1B, DHRS7, CTSD, KDM3A, DUSP11, TARBP1, PSRC1, CASP7, MACF1, RNF167, CCNB2

Set: CRCGN009_HEPG2_24H:I17
5-(4-{2-[methyl(2-pyridinyl)amino]ethoxy}benzyl)-1,3-thiazolidine-2,4-dione 1.36 um perturbation at 24 h in HEPG2 (Carcinogenome)
